CPC008 A375 6H-vu0418946-2-10.0
Homo sapiens, Enrichr library LINCS L1000 Chem Pert

Set type: genes differentially expressed after treatment with a drug or compound
Resource: https://clue.io/

Up-regulated or higher (148):
CST8 AKR1B1 ARHGEF3 ATP11A CHD8 CNOT3 FBXL12 ASRGL1 APOE ANKRA2 C2CD2L RRAGA ZC3H7B REEP4 GRID2 PLXDC1 MAPKBP1 EPOR ATP6V0E1 GRN ATG9A CDV3 SYNGR3 REEP5 IFI44L
CAV1 COPZ2 PLS1 BIRC2 RNH1 CARMIL1 CCDC59 ATXN10 CD55 CDKN2D CEP76 PLSCR2 DCAF11 NKAPD1 ERLIN1 STXBP2 INF2 BCLAF1 ADSL SLC30A10 MPC2 HOMER2 AURKA SLC3A2 SSTR3
MOG KNL1 FAIM BRAP ERAL1 HEMK1 APEH NPEPL1 TLCD3A KLF3-AS1 RHOV CREB3L1 CETN1 EPS8L2 GAPDH COLGALT2 AKT1 ENDOU C2CD5 CNPY2 LEPR NABP1 IGFBP1 HNF4G REG1CP
ARHGAP33 PRCP C5 SMNDC1 PKP3 CCR9 CAPG ERC2 MPIG6B CYP2W1 AP2S1 HMOX1 GHR GTF2H3 EN1 SIRT3 STAMBP FZD3 HLTF AASS UBE2C CASC3 SNCA PAX4 TRIM13
SIKE1 ADH5 RPL18 CD44 MNAT1 NOSIP PPP1CA TCERG1 APC2 PLXNA1 CDHR1 HYMAI PPP1R14B ZNF148 PLCE1 CDH3 GNL2 CPD RREB1 LAP3 HNRNPAB EZH2 PTK2B SLC22A1 APBA1
FOXC2 GNL3L HSD17B11 DGCR11 C11orf71 CCL25 ARHGAP35 HLF GPR22 CLDN7 ATP2B3 UTP14A THAP11 CCDC144A NUDT21 CNOT8 ADCY2 SLC29A1 CCDC91 VWA7 SMYD3 RFPL2 CCDC106

Down-regulated or lower (38):
- ABI2 (abl interactor 2)
- ACRV1 (acrosomal vesicle protein 1)
- ACTR8 (actin related protein 8)
- AGPAT3 (1-acylglycerol-3-phosphate O-acyltransferase 3)
- AGPAT4 (1-acylglycerol-3-phosphate O-acyltransferase 4)
- AMDHD2 (amidohydrolase domain containing 2)
- AOX1 (aldehyde oxidase 1)
- ARHGAP25 (Rho GTPase activating protein 25)
- BCAN (brevican)
- CCNL2 (cyclin L2)
- CEBPB (CCAAT enhancer binding protein beta)
- CHD3 (chromodomain helicase DNA binding protein 3)
- COPB2 (coat protein complex I subunit beta 2)
- DCAF8 (DDB1 and CUL4 associated factor 8)
- DHRS9 (dehydrogenase/reductase 9)
- DSG2 (desmoglein 2)
- DSP (desmoplakin)
- DYNLT3 (dynein light chain Tctex-type 3)
- EGFR (epidermal growth factor receptor)
- ELK4 (ETS transcription factor ELK4)
- FGA (fibrinogen alpha chain)
- FGF4 (fibroblast growth factor 4)
- GABRR2 (gamma-aminobutyric acid type A receptor subunit rho2)
- H2AC8 (H2A clustered histone 8)
- H2BC5 (H2B clustered histone 5)
- HROB (homologous recombination factor with OB-fold)
- IL16 (interleukin 16)
- KLHL22 (kelch like family member 22)
- LRP10 (LDL receptor related protein 10)
- LSR (lipolysis stimulated lipoprotein receptor)
- MELK (maternal embryonic leucine zipper kinase)
- NPRL2 (NPR2 like, GATOR1 complex subunit)
- OXCT1 (3-oxoacid CoA-transferase 1)
- PCM1 (pericentriolar material 1)
- RPN1 (ribophorin I)
- STAT5B (signal transducer and activator of transcription 5B)
- TAX1BP1 (Tax1 binding protein 1)
- TBC1D31 (TBC1 domain family member 31)
